Organism: Homo sapiens
Source: Enrichr library RNAseq Automatic GEO Signatures Human
Set type: genes differentially expressed between conditions of a GEO RNA-seq study

Up-regulated or higher (250):
ABI1, AC004453.8, ACOT13, ACTR3, ADSS2, AKTIP, ALDH18A1, ANKRD27, ANP32E, APOBEC3G, ARF4, ARHGEF3, ARL1, ARL5A, ARL6IP6, ARMC1, ARPC5, ASCC3, ASF1A, ASH2L, ATG5, ATP5MC3, ATP6AP2, AURKA, AZI2,
BOLA1, BTG1, C12orf75, CACYBP, CAPN12, CAPN2, CCNA2, CCNB1, CCNB2, CD3D, CD40LG, CDCA7, CDHR2, CDK1, CDKN2AIP, CDKN3, CDR2, CENPF, CENPW, CEP15, CEP192, CH507-42P11.8, CHAC2, CISD2, CITED2,
CLEC2D, CMSS1, CNTD1, CNTRL, COA6, COMMD8, COPS8, CTD-2311M21.2, CTLA4, CXCR4, CYRIB, CYTIP, DARS1, DAZAP2, DCK, DDX60, DIMT1, DNAJC19, DNAJC9, DUT, E2F8, EEF1B2, EEF1E1, EIF4A2, EIF4A3,
EIF4G2, EMB, ENOPH1, EXOC2, FABP5, FAM220A, FAM231D, FAS, FIP1L1, GFI1, GGCT, GGH, GIMAP4, GIMAP7, GINS2, GNG2, H2AZ1, HDDC2, HINT1, HMGB1P5, HMGB2, HMGN1, HNRNPA3, HOXA5, HSPE1,
IARS1, IFIT5, IL18R1, IRF2, ITM2A, KDM4C, KIR3DL2, KLHDC2, KYAT3, LAPTM4A, LDAH, LMAN1, LPXN, LRR1, LSM14A, LSM6, LYSMD2, MAD2L1, MAGEH1, MANF, MASTL, MAT2B, MBD2, MCM3, MCMDC2,
MEAF6, MITD1, MNAT1, MRFAP1L1, MRPL19, MRPL32, MRPL39, MRPS28, MRPS9, MT1G, MT1X, MTCO1P40, MTX2, MZT1, NCAPD3, NCAPG2, NCAPH, NCOA4, NFU1, NIF3L1, NME1, NOC3L, NOP58, NPIPA3, NUDT5,
NUP205, OIP5, ORMDL1, OSBPL3, OSTC, P2RX5, PACC1, PCID2, PCNA, PCNP, PDCD10, PDCD2, PDCD2L, PEX11B, PNRC1, PPP1CC, PRDM1, PRDX3, PRG4, PSMD14, PSMG1, PSMG2, PWWP2A, PYURF, RAD21,
RAD51AP1, RAN, RFC4, RIGI, RNASEH2B, RNASEL, RNF146, RNF44, RNPC3, RP11-313P13.4, RPL23A, RPS2P4, RRM2, RRS1, SAP30, SARAF, SBDS, SCP2, SDHAF3, SELENOF, SELENOT, SELL, SETX, SH2D1A, SLAIN1,
SLBP, SLC46A3, SLC71A2, SMC3, SMN2, SNRPE, SRP9, SRSF2, SRSF7, ST6GAL1, STARD3NL, STAT1, STK17A, STK39, STRAP, SUMO1, SUPT16H, SYNCRIP, TARS1, TBCE, TESPA1, TEX30, TIMM23, TIMMDC1, TK1,
TMEM106C, TMEM126B, TMEM14B, TMEM218, TMEM243, TMEM50A, TNFAIP3, TOPBP1, TRBC2, TYMS, U2AF2, UBE2B, UBE2C, UBE2T, UBR7, UGP2, UNC50, USP10, VBP1, WASHC3, XBP1, YWHAQ, ZFAND6, ZNF22, ZWINT

Down-regulated or lower (250):
ABCC3, AC079250.1, AC241585.1, ADGRE5, AHSP, ANPEP, ARFGAP2, ATF5, ATP6V0D1, BCL2, BIN3, BTNL9, CARD19, CBX6, CCDC122, CCPG1, CD151, CD300LB, CD82, CD83, CDC42EP1, CEACAM4, CEP164P1, CFAP119, CISH,
CKB, CLCF1, CRAT, CRY2, CSRNP1, CTD-2207O23.3, CTSZ, CXXC5, CYP4F22, DENND1A, DYNLT4, ECD, ECT2, EEF1DP3, EGFL7, EIF3EP2, ELL, ELMOD1, ENG, EPHA1, ERFE, EVA1B, EXPH5, F12, FAM20C,
FBP1, FGFRL1, FHL3, FUT6, GALNT15, GAS2L1, GAS6, GGA1, GHR, GNA15, GPR183, GPR35, GPX1, GSN, H2AC19, H4C14, HBG2, HEXIM2, HIC1, HIC2, HMOX1, HRH2, ICOSLG, ID1, IER5L,
IFFO2, IFITM10, IGHG2, IGHG3, IGHM, IGHVII-30-43, IGLC1, IGLC2, IL17RE, IL3RA, ITGA2B, ITGA5, ITGA7, ITGAX, KCNC3, KCNK6, KDM6B, KLF11, KLHL35, LAMP5, LILRB1, LMNA, LRG1, LRMDA, LRRC24,
LRRC3, LRRC32, LRRC75B, LYL1, LYPD2, MAFG, MAN2C1, MAP1S, MAP3K3, MAPKAPK2, MARCO, MGLL, MIDN, MLLT3, MLXIPL, MMP14, MT2P1, MYADM, MYO7B, NAPSB, NECTIN2, NFIX, NFKBID, NFKBIE, NIBAN2,
NOX5, NRGN, OSBP2, P2RX4, PARD6G, PARVB, PDE4A, PFKM, PHLDA2, PHOSPHO1, PI4K2A, PKIB, PLD4, PLEC, PLEKHH3, PLEKHO2, PLIN5, PLOD1, PLXNB2, POLD4, POU2F2, PRR7, PTGIR, RAB11FIP4, RAB31,
RAB34, RADX, RASL10A, RELB, RELT, RHOC, RIN1, RNF145, RP11-20O24.4, RP11-349N19.2, RP11-486A14.1, RP11-756P10.3, RP11-777B9.5, RP11-80H18.3, RP4-539M6.19, RP4-778K6.1, RPH3A, RPL10P3, RPL13AP3, RPL15P20, RPL4P5, RPL7AP66, RPS18P9, RRAD, RRP12,
RTL5, RUSC2, SAG, SAPCD1, SAXO5, SCNN1A, SEMA3C, SEMA6B, SERTAD1, SEZ6L2, SH2B2, SIL1, SLC15A3, SLC27A1, SLC2A6, SLC35E4, SLC37A2, SLC8B1, SNAI3, SNTG1, SNX21, SOX4, SPINT1, SPIRE2, SRC,
SSPOP, ST14, STX1A, SYTL2, TAGLN, TENT5A, TIMP1, TKT, TMEM158, TMEM8B, TNF, TNFRSF12A, TNNT1, TPD52L2, TPPP3, TRABD, TRAPPC6A, TREM1, TRIM11, TSPAN10, TSPAN33, TSPAN4, TTLL10, TTLL9, TUBA1A,
TUBA5P, TUBA8, TUBB2A, TUBB6, TVP23A, TYMP, VASH1, VMO1, WDR13, ZBTB17, ZBTB43, ZBTB7A, ZDBF2, ZDHHC1, ZFHX3, ZIK1P1, ZNF205, ZNF221, ZNF410, ZNF454, ZNF483, ZNF524, ZNF703, ZNF718, ZP3

Gene list: Compartment Transplant Cytomegalovirus Reactivation GSE161752 1
Study: GSE161752
